CPC006 A549 6H-BRD-K31342827-12.12
Homo sapiens, Enrichr library LINCS L1000 Chem Pert

Set type: genes differentially expressed after treatment with a drug or compound
Resource: https://clue.io/

Up-regulated or higher (119):
- ABL1 (ABL proto-oncogene 1, non-receptor tyrosine kinase)
- ACTR1A (actin related protein 1A)
- ADAP2 (ArfGAP with dual PH domains 2)
- AGGF1 (angiogenic factor with G-patch and FHA domains 1)
- ANAPC5 (anaphase promoting complex subunit 5)
- ANXA11 (annexin A11)
- AP1S1 (adaptor related protein complex 1 subunit sigma 1)
- AP2S1 (adaptor related protein complex 2 subunit sigma 1)
- APC2 (APC regulator of Wnt signaling pathway 2)
- APLNR (apelin receptor)
- APLP1 (amyloid beta precursor like protein 1)
- APOE (apolipoprotein E)
- APRT (adenine phosphoribosyltransferase)
- ARHGAP11A (Rho GTPase activating protein 11A)
- ARHGAP28 (Rho GTPase activating protein 28)
- ARID1A (AT-rich interaction domain 1A)
- ARL4A (ARF like GTPase 4A)
- ARMC6 (armadillo repeat containing 6)
- ARSD (arylsulfatase D)
- ARVCF (ARVCF delta catenin family member)
- ATP2B3 (ATPase plasma membrane Ca2+ transporting 3)
- BATF (basic leucine zipper ATF-like transcription factor)
- BNIP3L (BCL2 interacting protein 3 like)
- CA12 (carbonic anhydrase 12)
- CA3 (carbonic anhydrase 3)
- CACNA1D (calcium voltage-gated channel subunit alpha1 D)
- CBFA2T2 (CBFA2/RUNX1 partner transcriptional co-repressor 2)
- CCDC28B (coiled-coil domain containing 28B)
- CCDC30 (coiled-coil domain containing 30)
- CCNA1 (cyclin A1)
- CCND2 (cyclin D2)
- CDC20 (cell division cycle 20)
- CDC45 (cell division cycle 45)
- CDK10 (cyclin dependent kinase 10)
- CDK2AP1 (cyclin dependent kinase 2 associated protein 1)
- CEP76 (centrosomal protein 76)
- CFAP45 (cilia and flagella associated protein 45)
- CHMP4A (charged multivesicular body protein 4A)
- CLEC10A (C-type lectin domain containing 10A)
- CLTA (clathrin light chain A)
- CNPPD1 (cyclin Pas1/PHO80 domain containing 1)
- CTRL (chymotrypsin like)
- CYP2A7 (cytochrome P450 family 2 subfamily A member 7)
- CYP2E1 (cytochrome P450 family 2 subfamily E member 1)
- DCAF7 (DDB1 and CUL4 associated factor 7)
- DDB2 (damage specific DNA binding protein 2)
- DDX31 (DEAD-box helicase 31)
- DLGAP2 (DLG associated protein 2)
- DLGAP4 (DLG associated protein 4)
- DNAJC22 (DnaJ heat shock protein family (Hsp40) member C22)
- DNAJC24 (DnaJ heat shock protein family (Hsp40) member C24)
- DOC2B (double C2 domain beta)
- DPT (dermatopontin)
- DTNB (dystrobrevin beta)
- ECEL1 (endothelin converting enzyme like 1)
- EEF1D (eukaryotic translation elongation factor 1 delta)
- EEF1E1 (eukaryotic translation elongation factor 1 epsilon 1)
- EMG1 (EMG1 N1-specific pseudouridine methyltransferase)
- EP400 (E1A binding protein p400)
- ERG28 (ergosterol biosynthesis 28 homolog)
- FAM174B (family with sequence similarity 174 member B)
- FAS (Fas cell surface death receptor)
- FOXC2 (forkhead box C2)
- FOXN1 (forkhead box N1)
- FXYD5 (FXYD domain containing ion transport regulator 5)
- GINS3 (GINS complex subunit 3)
- GLRA2 (glycine receptor alpha 2)
- GM2A (ganglioside GM2 activator)
- GNL3L (G protein nucleolar 3 like)
- GZMH (granzyme H)
- HEXB (hexosaminidase subunit beta)
- HLA-DRA (major histocompatibility complex, class II, DR alpha)
- HNRNPL (heterogeneous nuclear ribonucleoprotein L)
- HSPA1L (heat shock protein family A (Hsp70) member 1 like)
- IFNGR1 (interferon gamma receptor 1)
- IFT122 (intraflagellar transport 122)
- IGFBP1 (insulin like growth factor binding protein 1)
- IGFBP2 (insulin like growth factor binding protein 2)
- ITCH (itchy E3 ubiquitin protein ligase)
- ITGB4 (integrin subunit beta 4)
- KAZN (kazrin, periplakin interacting protein)
- KCND3 (potassium voltage-gated channel subfamily D member 3)
- KIF17 (kinesin family member 17)
- LAMA2 (laminin subunit alpha 2)
- LDLR (low density lipoprotein receptor)
- LIG3 (DNA ligase 3)
- LINC01565 (long independently transcribed non-coding RNA 1565)
- NAXD (NAD(P)HX dehydratase)
- NOLC1 (nucleolar and coiled-body phosphoprotein 1)
- NOP14-AS1 (NOP14 antisense RNA 1)
- NOTCH1 (notch receptor 1)
- NPR1 (natriuretic peptide receptor 1)
- NUBP2 (NUBP iron-sulfur cluster assembly factor 2, cytosolic)
- OAT (ornithine aminotransferase)
- ODR4 (odr-4 GPCR localization factor homolog)
- P4HA2 (prolyl 4-hydroxylase subunit alpha 2)
- P4HTM (prolyl 4-hydroxylase, transmembrane)
- PCLAF (PCNA clamp associated factor)
- PCNX4 (pecanex 4)
- PIGF (phosphatidylinositol glycan anchor biosynthesis class F)
- PRPF18 (pre-mRNA processing factor 18)
- PRPSAP2 (phosphoribosyl pyrophosphate synthetase associated protein 2)
- PTK2B (protein tyrosine kinase 2 beta)
- PTPN21 (protein tyrosine phosphatase non-receptor type 21)
- RSU1 (Ras suppressor protein 1)
- SHTN1 (shootin 1)
- SLC25A46 (solute carrier family 25 member 46)
- SLC5A6 (solute carrier family 5 member 6)
- ST3GAL5 (ST3 beta-galactoside alpha-2,3-sialyltransferase 5)
- TANC2 (tetratricopeptide repeat, ankyrin repeat and coiled-coil containing 2)
- TM4SF1 (transmembrane 4 L six family member 1)
- TOR1AIP1 (torsin 1A interacting protein 1)
- TRIM13 (tripartite motif containing 13)
- TRMT5 (tRNA methyltransferase 5)
- TSPOAP1 (TSPO associated protein 1)
- UBQLN2 (ubiquilin 2)
- URI1 (URI1 prefoldin like chaperone)
- XPO7 (exportin 7)
- ZNF821 (zinc finger protein 821)

Down-regulated or lower (116):
AADAC, AAGAB, AAK1, ABHD2, ADCY7, ADGRB3, ADIPOR1, ADIPOR2, ADRA2A, AK2, ALDH9A1, AMPD1, AMPD2, AQP1, ARFIP2, ARG2, ARHGAP15, ARID1A, ARNT2, ATF7IP, ATP2A3, ATP8A2, ATXN7L1, AURKB, B3GALT1,
B4GALT7, BCL2L1, CACNB1, CALM1, CAMKK2, CCDC15, CD53, CD55, CD82, CDC14B, CDC42, CHN2, CLCC1, CLEC16A, CLN5, CNKSR1, COPS8, CRB1, CRHR1, CTSG, CTSK, CUL9, CXCL13, CYB561, DECR1,
DENR, DMAC2, DNASE2, DPF2, DPY19L2P2, DSP, DTX2, DUSP7, EGR4, ELK4, ERN1, FAM120A, FBXO11, FGF18, FMO2, FOXF1, FUBP1, GART, GJD2, GPRASP3, GRIN1, GTF2E2, GTF2F1, HAX1, HBB,
HESX1, HFE, HNRNPH2, HNRNPH3, IL17RC, IQCH, JAG2, KAZALD1, KIF2C, MELK, MTCL1, MYRF, NRAS, NUP62, OSGIN1, PGM1, PGRMC1, PHKB, PHKG2, PKP3, PPIB, PPIC, PPID, PROS1, PRR5,
PSMA7, PSORS1C2, PTPN13, RBKS, RRN3, SEC61A2, SMYD3, SNHG20, SNTB2, SOX11, TFDP1, TMEM267, VPS28, WWC2, XBP1, ZFAND5
